Organism: Homo sapiens
Source: CM4AI KOLF21J CRISPRi Gene Perturbation Atlas, Harmonizome

Up-regulated genes (263):
BTC, DEFB109B, CTAGE4, SLC25A31, KCNA5, PRH2, NPY2R, TAS2R19, SLC35G5, TLDC2, RPS21, SPAG8, GOLGA8K, IL2RB, HSD17B8, NUDT18, NFILZ, DCN, FBXO47, TMEM170A, VPREB3, CHPF, SCAMP2, ATP5MF, ULBP1,
CNTN3, XBP1, FSTL4, FAM167A, ODAD1, ENDOU, ATP2B3, FXYD5, SLC16A5, AMH, DYDC1, SLC23A3, CYP2A6, TRPM1, CDKN1A, SPX, RPL37, CPHXL, ABCG5, BAIAP3, PSMD11, ACY3, MS4A5, CREB5, BUB3,
CYP4A22, TMEM220, UTP14A, BTNL8, SPRR2G, CSNK2A2IP, KIF19, PRPH2, SLC22A8, MYT1, NDST4, LBX2, PNMA3, DQX1, DONSON, SPDYE2B, RHCE, EPC2, HACD1, SOHLH1, PRR18, LGALS14, HMGCLL1, SGCB, LOC124906010,
MARF1, DUSP15, GARNL3, LAMA5, BMX, ARL13A, GREM1, ZFYVE1, HLF, IQCF3, HELQ, HTR3E, NUP62, STIM1, LRTM2, LRRC14, CNTN2, ADAM21, LHX2, OR2A42, NNMT, TMCO2, CD5, SFTA2, PABPC1,
FBN1, RAD9B, PPP1R3C, MISP, B9D2, EBAG9, CLUL1, LECT2, CIPC, PTH2, CCDC28A, NPPA, OR1L8, TSPAN8, IL22RA1, OR2A25, FOXQ1, ZNF679, MEX3A, SYNDIG1L, TMEM40, NKPD1, SEPTIN12, STRIT1, KIAA1217,
SRL, ROPN1L, DNAH8, NAT16, CLXN, PGBD1, RAB36, CHAT, QARS1, CORIN, FRMD7, CSPG4, CXCL1, PI4K2A, NLRP3, PLA2G2A, WFDC1, NPB, HSD17B10, ADAMTS9, MRPS16, C1QTNF9, GCSAM, SOST, SPMIP11,
SIGLEC11, APBB1IP, NPC1L1, IL31RA, SPINK14, HEATR3, ZFP57, SLC35D3, ANKRD63, CITED1, ITGA4, MUC22, C6orf118, KIF4B, OSTF1, RUVBL2, BRDT, KRT13, GATA6, TERB1, RPEL1, CELF3, PLET1, PRKAA1, GRIN3A,
CBX8, GH2, H2AC20, NR1H3, GOLGA6L4, LPO, MED30, RIPPLY2, ATIC, FXR2, ARMCX2, CDKN2B, H2BC1, TSN, PAX7, SEZ6L, KCNT1, PRR4, ENPP5, EDAR, LRRC70, COX7C, CELF6, SLC25A6, TSTD1,
KRTAP13-4, OPRK1, COX8A, SMIM38, FCN1, FCER1G, SPDYE4, RBP4, SYT15B, OR3A1, MVB12B, TAS1R1, IBSP, FATE1, APOBEC4, PCDHB11, TRPV5, ADAM12, TMEM256, GDNF, CD2BP2, MYOM3, SLC13A1, GC, KIF4A,
TAFA3, ESR1, C9, SMIM45, HPGDS, CCR6, BCL2L15, ANXA1, SCRT2, PIH1D2, TTC22, TBATA, ZNF438, ERICH6, TRIM42, MB, WFDC10A, VAX2, FFAR4, UTS2B, CDCA7, DGAT1, CD8B, SLC52A1, RORC,
INHBB, GDF9, ELP4, CNOT6L, AGBL4, NTN5, GP2, HLA-DMB, XKRX, RPS13, GNG8, LY86, PEAK3

Silenced gene: ZNF260
